Set: Milacemide
Species: Homo sapiens
Database: Enrichr library LINCS L1000 Chem Pert Consensus Sigs
Set type: genes differentially expressed after treatment with a drug or compound
Resource: https://maayanlab.cloud/sigcom-lincs/#/Download

Up-regulated or higher (244):
ACTR2, ADAMTS1, ADAT1, AKR1B1, AMD1, ANGPT1, ANKRD49, ARHGAP29, ARMCX2, ASS1, ATP2B4, ATP8A1, ATXN10, B3GALNT1, BACE2, BCR, BEX3, BEX4, BST2, C1QBP, CA2, CACNA1A, CALD1, CAMK2N1, CAPRIN1,
CARMIL1, CCL2, CCL4, CCL5, CCL8, CCN1, CCN3, CCNA2, CCNB1IP1, CD40, CD59, CDC20, CDC42, CDC7, CDCP1, CEP70, CHD1L, CHGA, CHI3L1, CHIC2, CITED2, CLCA4, CLGN, CNN3, COG7,
CPD, CPE, CPM, CRK, CS, CSGALNACT1, CTNND1, CXCL11, CXCL9, DAZAP2, DCAF16, DCLK1, DENND4B, DEPP1, DNAJC12, DNM1L, DUSP10, DUSP2, E2F8, EED, EFEMP1, EHF, EIF5, ENSA, EPAS1,
EPHA1, EPS8, ERAP2, FAM13A, FAR2, FBL, FBXO9, FCGR2B, FGL2, FLNB, FSCN1, FUBP1, GALNT14, GANAB, GNA15, GNG11, GPER1, GRB7, GSE1, GTF2I, GZMA, GZMH, HACD3, HDAC9, HMGB1,
HMGN3, ID1, ILF2, INTS3, IPO5, IRS2, ITPR1, IVNS1ABP, KCNN2, KCTD12, KIF20A, KPNA4, KRT17, KRT19, KRT7, KYNU, L1CAM, LDOC1, LMO4, LOX, LPAR6, MAFB, MAOA, MEF2C, MEST,
MEX3D, MGAT4A, MMP12, MMP9, MRTO4, MS4A4A, MS4A6A, MSMO1, MUC4, MYLK, NDST1, NKG7, NMD3, NPY1R, NR3C1, NR4A2, NREP, NRN1, NRP1, NVL, NXN, OBSL1, OSBPL10, OSMR, P4HTM,
PAN2, PBX3, PDE2A, PDZK1IP1, PEA15, PEG10, PER1, PFKP, PHACTR4, PIEZO1, PIP5K1A, PLA2G4A, PLBD1, PLK2, POSTN, PPL, PPP1R3C, PRDX2, PRDX6, PRKAR2B, PRKCH, PRMT1, PSRC1, PXMP2, RAB13,
RAB25, RAP1GAP2, RDX, RFC2, RIMS3, RNF167, RPL10, RPS5, RRAS2, RRS1, RSBN1, RSL1D1, RWDD2A, S100A2, S100A8, S100A9, SC5D, SCEL, SETMAR, SHC1, SIDT1, SINHCAF, SKAP2, SLC1A1, SLC25A14,
SLC35E2B, SMC4, SOCS2, SOD2, SORT1, SPRED2, SRP72, SRSF10, SST, STMN1, SV2A, TARDBP, TARP, TCEAL9, TCIM, TCTA, TFAP2C, TFPI2, TGFB1, TGFBR2, TIMP3, TLN1, TMEM14B, TMEM158, TMEM45A,
TMPRSS2, TOMM20, TSPAN12, TSPAN31, UAP1, UBE2C, USP34, VAMP5, WASF1, WDR26, YBX3, YME1L1, ZIC1, ZNF22, ZNF266, ZNF43, ZNF430, ZNF544, ZNF91

Down-regulated or lower (249):
MAGED2, MERTK, CTSK, NT5E, RHOB, BMP4, SCD5, GALNS, TPPP3, CLCN7, NFAT5, GGH, POR, NTS, C5AR1, TTC39A, IGF1R, TGFBI, MSX1, ASPN, KLF10, METRN, ESR1, LXN, LIMS1,
DPT, PTGIS, ACAA2, ANKRD10, ZFP36L1, GSTO1, ABLIM1, GSTP1, RBP1, ATP7B, LSM5, SLC30A1, IL1R1, USH1C, SMPX, PTPRN2, CES1, DMBT1, CD36, KRT23, SERPINA5, CIAPIN1, LMCD1, ISCU, SPON2,
RGS5, ISG20, ANXA2, RAB20, BGN, DHRS7, CIAO3, SERPINA3, ITPA, MNAT1, CSRP1, ANO1, PLAAT3, C4BPA, LGR5, TMEM87A, CHST15, MTCL1, CUEDC1, FASTKD5, S100A10, GOLM1, VAT1, IFI27, TCTN2,
FNDC3B, SELENOP, HEXB, LAMP5, CXCL8, PRAME, DKK1, SOX9, LGALS3, LYZ, NUDT9, ANXA6, MT1H, PPARG, SLC26A2, COL10A1, PFKL, RASSF2, PTPRD, ALDH3A1, SLC24A3, TRIM8, ADAM19, G0S2, STK10,
ALDH1A1, SMOX, RPL39L, CKS2, AADAC, ATP6V1G1, ATG3, WIF1, AQP9, ATP6V1D, DLK1, ZNF423, WASHC3, LEF1, AKR1B10, NRIP3, TOB1, DLX5, MYOF, HEPH, BIN1, MT1HL1, LGALS4, SCGB2A2, NDE1,
GPR137B, ANXA13, DYNC1LI2, NFATC1, VCAN, PSMA7, MFHAS1, MT1E, CEBPA, SFRP4, BAMBI, PLIN2, NAT1, LRRC15, TFF3, PRKAR1A, AOC1, CFDP1, CX3CR1, AKR1C3, CEACAM5, PCNA, CDH17, ITM2C, CFD,
RAB15, MTUS1, GMPR, EIF1AY, ISLR, TM9SF3, KAT2B, SRGN, SERPINE2, FBXO2, RPS27L, FABP1, MAST2, APOD, MT2A, CST3, GLB1L2, NUSAP1, FGFR1, RBBP8, ITGB1BP1, S100A11, SPP1, RCBTB1, TCF7,
SPRR3, EPHX1, MLPH, SAT1, FKBP14, RABEP2, COL5A2, JAM3, NOLC1, CFI, LGALS3BP, HSPA1A, UCP2, GNAS, HERC5, WBP1L, CYP27A1, SH3YL1, ALDH2, PTCH1, ATP6V0E1, ATP1A2, HSDL2, SERINC5, CSTB,
TMEM131, HBB, MT1X, GATA6, HSPA2, RAB11FIP1, VIM, IGF1, SLC2A10, CDH1, TNNT1, ENPP1, MT1F, DUSP6, FBN2, PSMD11, ST6GALNAC2, SERPINA1, PCLAF, GPX2, PRKCQ, CRISPLD2, EAPP, OAT, NSFL1C,
TRH, SQSTM1, ESF1, AKAP1, GPRC5A, ANXA1, SCGB2A1, GLA, CDKN1A, THBS4, IFIT2, ZBTB20, SMAD3, STK17A, DSG3, ANXA5, CLU, CDS2, IFI6, TGIF1, WIPI1, FERMT1, AREG, ACSL6
